Set: BRD-A11678676_Wortmannin_HCC515_24.0_h_10.0_um
Species: Homo sapiens
Database: Harmonizome dataset LINCS L1000 CMAP Signatures of Differentially Expressed Genes for Small Molecules
Set type: small molecule perturbation
Association: gene-small molecule associations by differential expression of gene following small molecule perturbation
Measurement: gene expression by L1000 assay

Increased expression (101):
FGFR2, SYT1, CFD, SDC1, AZGP1, G6PD, EFHD1, EPHX1, GCLC, PTGIS, RAB13, SCUBE2, MINDY1, RHOB, S100A8, UBE2J1, TNFSF10, VAT1, GPX2, RAP1GAP, KRT7, SPP1, FABP4, SAT1, KLHL24,
ADIRF, CLN3, AKR1C1, CD9, MAN1A1, QPCT, INA, MSMB, TMSB15A, CYP4B1, TYMP, FCGBP, KIAA0040, FGG, FTH1, MTSS1, AKR1C2, CTSA, SPRED2, H2BC5, CES2, ANXA4, BEX4, EPAS1, MUC4,
RBM47, PECAM1, PLPP3, UCP2, LXN, H3C10, CTSD, DHRS3, S100A9, CRIP1, RNASE1, NVL, S100P, SQSTM1, RGCC, AKR1C3, RAB31, FGB, BASP1, MYO5C, POU2AF1, PLAAT3, PON3, H1-2, UGDH,
CD24, MLPH, 1060P11.3, H2AC6, CHST15, CA2, SCNN1A, MUC1, MAOA, CITED2, GRN, RAB25, UCHL1, TTC39A, AKR1B10, TSPAN31, SLC38A1, RAB21, ADH1B, FGA, TRAPPC6A, JUP, GPNMB, CA12, APOD,
PLIN2

Decreased expression (88):
CEP55, IGFBP3, MMP12, CDCA3, PLAT, SHCBP1, HOXC6, HMGB2, SPDL1, PLK1, CDC6, RRM1, CDK1, DMD, YME1L1, AKAP7, TPX2, DTL, APOBEC3B, TNC, EPB41L2, CDCA4, FOSL1, CAPRIN2, CCNA2,
CSE1L, FERMT2, SMC4, NCAPG2, PBK, AURKB, KIF2C, TRIP13, KIF14, HES1, SRSF3, MYBL2, CDCA8, ZWILCH, BUB1, GINS2, DLGAP5, MELK, SMC2, SFRP1, DHFR, PPIF, POLE2, WNT5A, IFI16,
SACS, CDKN3, CENPF, ATAD2, NIBAN1, TACC3, GBP1, CENPU, PRC1, LOX, AURKA, FABP7, SLC7A1, TYMS, KIF15, CENPA, LMO4, PRSS2, BLM, FOXM1, NEK2, BIRC5, TPM4, CENPN, GTSE1,
ANP32E, UBE2S, PSAT1, TOP2A, FEN1, MCAM, MKI67, UAP1, SKP2, CKS2, F3, ASF1B, CDH2
